Gene set: HI-TOPK-032_A-427
Species: Homo sapiens
Database: Harmonizome dataset Tahoe Therapeutics Tahoe 100M Perturbation Atlas
Description: HI-TOPK-032 perturbation in A-427 cell line (Tahoe Therapeutics)
Set type: drug perturbation
Association: gene-drug perturbation associations by differential expression of gene following drug perturbation
Measurement: gene expression by RNA-seq

Increased expression (100):
- AREG (amphiregulin)
- HSP90B1 (heat shock protein 90 beta family member 1)
- GAPDH (glyceraldehyde-3-phosphate dehydrogenase)
- VIM (vimentin)
- NLGN1 (neuroligin 1)
- CALR (calreticulin)
- SERPINB2 (serpin family B member 2)
- HSP90AB1 (heat shock protein 90 alpha family class B member 1)
- RRM2 (ribonucleotide reductase regulatory subunit M2)
- CANX (calnexin)
- PDIA6 (protein disulfide isomerase family A member 6)
- HSP90AA1 (heat shock protein 90 alpha family class A member 1)
- YAP1 (Yes1 associated transcriptional regulator)
- MKI67 (marker of proliferation Ki-67)
- SEMA3C (semaphorin 3C)
- BIRC3 (baculoviral IAP repeat containing 3)
- TMSB10 (thymosin beta 10)
- SMC4 (structural maintenance of chromosomes 4)
- ITGB1 (integrin subunit beta 1)
- RPS12 (ribosomal protein S12)
- RPS6 (ribosomal protein S6)
- DCBLD2 (discoidin, CUB and LCCL domain containing 2)
- SEMA3A (semaphorin 3A)
- RTN4 (reticulon 4)
- TPT1 (tumor protein, translationally-controlled 1)
- FNDC3B (fibronectin type III domain containing 3B)
- HMGA2 (high mobility group AT-hook 2)
- TPM3 (tropomyosin 3)
- WWOX (WW domain containing oxidoreductase)
- PDIA3 (protein disulfide isomerase family A member 3)
- TOP2A (DNA topoisomerase II alpha)
- OLR1 (oxidized low density lipoprotein receptor 1)
- ANKRD12 (ankyrin repeat domain 12)
- CCN2 (cellular communication network factor 2)
- PDIA4 (protein disulfide isomerase family A member 4)
- P4HB (prolyl 4-hydroxylase subunit beta)
- DNAJB11 (DnaJ heat shock protein family (Hsp40) member B11)
- XPOT (exportin for tRNA)
- SETX (senataxin)
- RPS19 (ribosomal protein S19)
- EIF5 (eukaryotic translation initiation factor 5)
- TUBA1B (tubulin alpha 1b)
- HSPA9 (heat shock protein family A (Hsp70) member 9)
- NEGR1 (neuronal growth regulator 1)
- HYOU1 (hypoxia up-regulated 1)
- TPI1 (triosephosphate isomerase 1)
- UAP1 (UDP-N-acetylglucosamine pyrophosphorylase 1)
- ASPH (aspartate beta-hydroxylase)
- HNRNPA1 (heterogeneous nuclear ribonucleoprotein A1)
- LRMDA (leucine rich melanocyte differentiation associated)
- PFN1 (profilin 1)
- RPS8 (ribosomal protein S8)
- SRRM2 (serine/arginine repetitive matrix 2)
- YBX1 (Y-box binding protein 1)
- DIAPH3 (diaphanous related formin 3)
- JMJD1C (jumonji domain containing 1C)
- NALF1 (NALCN channel auxiliary factor 1)
- TMEM41B (transmembrane protein 41B)
- HDGF (heparin binding growth factor)
- CALM2 (calmodulin 2)
- HSPA8 (heat shock protein family A (Hsp70) member 8)
- RPL3 (ribosomal protein L3)
- RPL9 (ribosomal protein L9)
- PTMS (parathymosin)
- SMC1A (structural maintenance of chromosomes 1A)
- DNAJA1 (DnaJ heat shock protein family (Hsp40) member A1)
- PCBP2 (poly(rC) binding protein 2)
- UBC (ubiquitin C)
- POTEF (POTE ankyrin domain family member F)
- ACTG1 (actin gamma 1)
- LGALS12 (galectin 12)
- MAP1B (microtubule associated protein 1B)
- ENO1 (enolase 1)
- ITGA2 (integrin subunit alpha 2)
- WDPCP (WD repeat containing planar cell polarity effector)
- RPL37A (ribosomal protein L37a)
- RPL37 (ribosomal protein L37)
- RPS27A (ribosomal protein S27a)
- RPLP2 (ribosomal protein lateral stalk subunit P2)
- PMEPA1 (prostate transmembrane protein, androgen induced 1)
- NPM1 (nucleophosmin 1)
- GFPT1 (glutamine--fructose-6-phosphate transaminase 1)
- PCM1 (pericentriolar material 1)
- EEF1A1 (eukaryotic translation elongation factor 1 alpha 1)
- GOLGA4 (golgin A4)
- PRELID2 (PRELI domain containing 2)
- EEF2 (eukaryotic translation elongation factor 2)
- RPL23 (ribosomal protein L23)
- PSMA7 (proteasome 20S subunit alpha 7)
- GOLGB1 (golgin B1)
- PCDH7 (protocadherin 7)
- MYO10 (myosin X)
- PHLDA1 (pleckstrin homology like domain family A member 1)
- PTMA (prothymosin alpha)
- KTN1 (kinectin 1)
- TFPI (tissue factor pathway inhibitor)
- SET (SET nuclear proto-oncogene)
- HSPA5 (heat shock protein family A (Hsp70) member 5)
- YWHAB (tyrosine 3-monooxygenase/tryptophan 5-monooxygenase activation protein beta)
- HSPH1 (heat shock protein family H (Hsp110) member 1)

Decreased expression (100):
ERBB4, CELF2, NR5A2, CLDN1, BIRC6, DPYD, MMP12, ZBTB20, SMURF2, LRRTM4, RERE, NEBL, DST, LMO7, EHBP1, DLC1, AHNAK, SLC2A3, RASAL2, LRPPRC, TAS2R14, PEG10, NF1, SYT1, SNCA,
SLC38A2, EIF4A2, CMIP, ADGRG6, TENM3, ANKRD28, CARD16, USP34, TMEM131, EIF4G3, ITGBL1, RAD21, ELP4, ARB2A, HERC4, MTAP, ITSN1, CUBN, ATP5F1B, RAP1GDS1, ZNF217, NCOR1, ARL6IP1, NABP1, CXADR,
P3H2, PRKDC, RAB10, CDK6, GSK3B, SRGAP1, IFIH1, LARS1, MYL12A, RIMKLB, GCG, TSPAN5, NHSL1, RNF13, PDE4D, WDR43, THOC2, LARP1, CAMKMT, SBF2, ZNF804A, FSTL5, ACBD6, MARCHF6, NEK7,
SLC25A36, PGK1, AP3B1, NPC1, TSC22D2, SMYD3, VPS8, PACS1, SOS1, PATJ, SPIDR, ZNF407, CDK17, MDM2, CRIM1, FBXL20, R3HDM1, UBE2K, SRPK2, MED13L, NUFIP2, ERRFI1, GNAI1, PRRC2B, ASNS
